Gene set: iopanoic acid-2965
Species: Homo sapiens
Database: Harmonizome dataset CMAP Signatures of Differentially Expressed Genes for Small Molecules
Set type: small molecule perturbation
Association: gene-small molecule associations by differential expression of gene following small molecule perturbation
Measurement: gene expression by microarray

Increased expression (97):
PRAMEF11 TEK PLD3 CACNA1I TAPBP LILRB2 GPLD1 RHOD TNS1 PRB1 TTC22 SLC15A3 CRTC1 SLC25A44 IGLV1-44 VIPR2 RNF39 OBSL1 EGR2 ANGPTL4 EXD3 SOX12 DNAJB2 SVEP1 HROB
FER1L4 PCDHGA8 FADS3 CACNA1A MMP14 RPS3A MAP4 DOHH TICAM1 SLCO3A1 CACNG4 CTNNA1 CCDC9 MIR22HG PATZ1 L3MBTL1 TLE3 ZMIZ2 C3orf18 RCN3 HLA-DMB CDC42BPA TBXA2R BMP15 CNOT4
GSTM5 NEURL1 VASP APOM ZFP36L2 TRIP11 CCL22 NRCAM LDLRAD4 CACNB3 ACOT11 ZNF234 NMT2 TRPV1 TSNAXIP1 ZBTB22 MTUS1 RPL13P5 REC8 HOMER3 SPTAN1 DBT MAPK8IP1 WDTC1 LMNA
BMP7 ARMCX4 CNNM4 LILRA5 ZNF609 BAIAP3 PAPPA2 PDLIM2 MXD4 DOCK6 POU6F1 GAS7 ATP2A3 GRM6 MAN1B1 GLRX3 ZNF337 ACACB COL7A1 ARID5A TCP11L1 FLRT1

Decreased expression (100):
CTSG, SRSF8, NARS2, URGCP, RCL1, FAR2, ZMYM1, NAA15, USPL1, PRMT1, SPIDR, COQ4, NRAS, ARID4A, QTRT1, ECI1, GTF3C4, RPIA, ALG3, NDUFA1, YY2, KCNA3, RWDD2B, TTC27, LY75,
PGGT1B, SFT2D2, POLR1F, KCTD20, PSAT1, KCNMB3, NOC4L, SIRAL2, CUEDC2, CDK6, TMEM38B, SGMS1, DNAJC12, TTF2, TMEM80, USP36, CRYZ, MOCS3, SAMHD1, GRAMD1B, HMGB3, EBNA1BP2, IKZF5, NHEJ1, ZMPSTE24,
FZD2, ZFP30, ACTR3B, ZNF304, DEPDC1, GNL2, GRWD1, EXOC2, NDUFA3, MAP3K2, COA7, MBTPS2, CBR1, IMPACT, WDR3, UGGT1, YIPF1, MGAT4A, DNAJC17, TIMM9, DYNC1LI1, ZNF551, NOL6, TMEM230, DDX31,
DBR1, CCNT1, TTC13, SETD6, BYSL, DNAL4, AKTIP, SCRIB, AMPD2, OR7E37P, ARMC7, C12orf43, POLR2F, LINC00115, CAAP1, TIMM8B, RPL23AP7, ZNF322P1, MINDY3, STX17, CTPS2, POLR1E, TASP1, GRB2, ANKRD36
